# Signalling Propensity Definitive Endoderm GSE148050 1

Organism: Homo sapiens
Source: Enrichr library RNAseq Automatic GEO Signatures Human
Set type: genes differentially expressed between conditions of a GEO RNA-seq study

Up-regulated or higher (250):
ZNF419, TBCD, RP11-455G16.1, TOMM34, RTRAF, PHRF1, AARSD1, POLR1A, APTX, MRPS25, TUBB, NDUFAF3, KLLN, SLC2A8, PRICKLE4, SLC25A6, SEC11A, TBC1D7, NPM3, PSENEN, ARIH2, TSR2, ADD1, ZPR1, UBE2I,
DRG1, HDLBP, IFT52, TOMM22, RPUSD2, CINP, C8orf82, RPL37A, STIMATE-MUSTN1, FIBP, PSMD8, SSU72, RNASEK-C17orf49, TEPSIN, FAM110A, APRT, ECD, MECR, NUDT5, ZDHHC3, MED22, PGAP6, STK36, NTMT1, CARM1,
RAD9A, MRPS12, ZNF740, POLR2H, ZNF3, FOXH1, FAF1, ARPC5L, DUS1L, SLC35B4, ISY1, SETD1A, POMT2, SEPTIN9, RNF126, PMEPA1, TYSND1, ARPC4, AKT2, MRPS11, DDX56, POLR2F, TTLL4, SHISA5, GDE1,
TOLLIP, NLE1, RRP1, MBD3, METTL8, GSTO1, SF3B3, ZNF592, ZDHHC7, NFRKB, MYO18A, C19orf47, MKLN1, CABP7, POLR2E, HSF2, RNF14, RPL27A, ZNF252P, TXN2, ACAT2, FBXO31, PPM1A, YDJC, RFT1,
ATG9A, OCIAD1, MON1B, SBF1, ATP5MF, RPS28, NSUN5, PTCD1, RAB11B, MDH2, TMC6, PHB1, RFC2, QTGAL, IFFO1, DDTL, PTRH1, ADGRL1, ANAPC11, NDUFB8, NUDCD3, CLDN7, SCNM1, ALG5, TUBB2B,
CDK4, SYNGR2, RALY, RPS19, SLC25A11, CLDN22, HES6, AMZ2P1, ATOX1, PSAP, PDGFA, FRMD8, IAH1, RMND5B, ZDHHC18, CHID1, WASF2, UBE2J2, EMILIN3, LRRC59, ERVK3-1, POLE4, CIDEB, FOXB1, SACK1F,
DVL1, TMEM11, RRP12, JMJD8, RP11-435I10.4, ATP6V0B, TTC8, RPL36, THOP1, PRMT1, RNF150, KIF1C, TM9SF3, THAP3, OGFOD2, POLR2J, CIB1, TRMT112, NOX1, PIGL, P2RY11, C5orf63, PDLIM5, METTL22, TIMM50,
ANAPC7, LETM1, NUDT22, BAIAP3, YIPF2, TRAPPC3, DOC2A, PHKG2, SLC25A26, RSPH9, SSR3, PTPN23, TGFBRAP1, NRF1, MAP3K13, EHD1, RBFA, COA8, TRPM7, APEH, CTD-2192J16.22, CFAP410, TKT, PRMT9, SLC27A4,
SETD4, SYS1, PSMG4, METTL1, URM1, HIC1, NAGK, RPS14, GCC1, TUFM, HYI, ARHGAP1, MCM9, GMPPB, DUS4L, PSMD9, CALM3, NODAL, LAMP1, RNF10, FAM157A, ABT1, SCARB1, EIF3G, BRICD5,
RNASEH2C, SRA1, CATSPERH, MEA1, DNPEP, LRTOMT, TIMM13, TTC19, MOB3B, CHEK2, SNRNP200, IMP4, GTPBP6, ALKBH7, ATP5MJ, TREH, NFKBIB, RRP7A, BMS1, PML, MAP3K3, PSME3, MTCH2, NSDHL, PRPF38A

Down-regulated or lower (250):
RMI1 IWS1 KIF20B KIF21A RABGAP1L CCDC18 KIDINS220 ADAR SLC39A10 SKIC3 TFG TAB2 ADAMTSL3 RP11-449H3.3 UBE2E1 ZFR CASP8AP2 MYH10 CBX5 CDK13 PAM ZNF644 RFC3 PAIP2 SPAST
RB1CC1 SYNJ2BP-COX16 AP000769.1 PRKCI N4BP2 MAB21L3 SMC5 NRDC ANKRD18CP TMX1 SSB GEMIN2 SINHCAF ROBO1 IQGAP1 SEPTIN10 TAF5 SHOC2 KIAA1328 ZMYM4 PHACTR2 SETD2 RAD54B NUP58 CDK9
HIP1 HLTF MTF2 PTPN13 RPL5 USP44 GOLGB1 ESRP1 ADD3 ASPM PTPN11 KIF2A CGNL1 EP300 BUB1B HMGB2 RIF1 KIF23 AKAP11 KNL1 CPSF7 QKI TMEM14B BNIP3L CEP192
TRIP11 DNAJC13 PTPN12 CEP83 AP1AR EXOC5 CHML NLGN4X LIN28B NDC80 R3HDM1 TNXB LTN1 HIF1A PHF3 RSF1 TGIF1 PPIL4 MYCN CRYBG3 BCL11B VPS13B QSER1 SIRT1 SENP6
ZNF462 HOOK1 CEP170 STAM CAMTA1 ZNF281 SMARCA5 JMY TAF7 MED13 ZNF770 ACTR2 LRIF1 PRKDC APELA KMT2C VIM ARHGAP5 G3BP2 BIRC6 RABEP1 MT-ATP8 REXO1L1P KATNBL1 ICE1
RAD21 EPRS1 GCC2 RP11-701H24.9 BPTF NCOA2 JPH4 RP11-51F16.8 PSIP1 XPO1 PRR14L HEATR1 LEMD3 MALSU1 ZNF638 TAF1B PAPSS1 C11orf58 HECTD1 CCDC6 HERC1 THAP12 ANKRD26 MIB1 JMJD1C
ZFAND6 CEBPZ ATF7IP WASHC4 UGP2 MIS18BP1 CAPZA1 HELLS ZC3H11A DDX1 MTIF2 PARD6B INO80B CCDC88A KAT6B EIF4G3 RCOR1 TERF1 MPDZ WDFY1 FAM168A VPS13A SALL4 GNPTAB AQR
ATAD5 KDM1A ZNF724 SMC4 KIF13A OSBPL8 ZC3H7A MATR3 STEAP2 ZFP42 WASL IGF2BP3 KIF16B SEC31A SUCO MYSM1 ESCO1 UBXN2B GNL3 MIX23 SKIL TJP1 FNBP1L CCDC186 TTK
ZNF217 FNBP4 SLTM WASF1 ANKRD28 DST FAM135A RALGAPA1 USP34 RAPGEF5 CWC22 MBTD1 WNK1 UTRN WDR48 ZNF292 KIFBP NDUFB9 EHBP1 KTN1 DNAJA2 NSD1 SCFD1 SOD2 KPNA3
ECT2 EIF1AXP1 USO1 SMC3 SHPRH PRKAR2B DBF4 WDR11 ITGB1 SLC30A1 PRIM1 SGMS1 DLGAP5 CTCF PKD2 PKN2 GTF2I FUBP1 CCDC66 TUT4 TSLIG3A RNMT RPAP3 NBEA POLR2B

Study: GSE148050
